CRCGN009_HEPG2_24H:L14
Homo sapiens, Harmonizome dataset Carcinogenome Chemical Perturbation Carcinogenicity Signatures

ethinyl estradiol 19.9 um perturbation at 24 h in HEPG2 (Carcinogenome)

Set type: small molecule perturbation
Association: gene-small molecule perturbation associations by differential expression of gene following small molecule perturbation
Measurement: gene expression by L1000 assay

Increased expression (33):
- LCN2 (lipocalin 2)
- CDPF1 (cysteine rich DPF motif domain containing 1)
- H2BC12 (H2B clustered histone 12)
- C2CD2 (C2 calcium dependent domain containing 2)
- IKBKE (inhibitor of nuclear factor kappa B kinase subunit epsilon)
- MOK (MOK protein kinase)
- DNAJB2 (DnaJ heat shock protein family (Hsp40) member B2)
- PPARG (peroxisome proliferator activated receptor gamma)
- SOCS2 (suppressor of cytokine signaling 2)
- HERC6 (HECT and RLD domain containing E3 ubiquitin protein ligase family member 6)
- KLHL9 (kelch like family member 9)
- RRS1 (regulator of ribosome synthesis 1)
- RPP38 (ribonuclease P/MRP subunit p38)
- GSTZ1 (glutathione S-transferase zeta 1)
- JADE2 (jade family PHD finger 2)
- UFM1 (ubiquitin fold modifier 1)
- ABCC5 (ATP binding cassette subfamily C member 5)
- MEF2C (myocyte enhancer factor 2C)
- RALGDS (ral guanine nucleotide dissociation stimulator)
- HSPA1A (heat shock protein family A (Hsp70) member 1A)
- SCRN1 (secernin 1)
- IKZF1 (IKAROS family zinc finger 1)
- KIFBP (kinesin family binding protein)
- NPDC1 (neural proliferation, differentiation and control 1)
- ABHD4 (abhydrolase domain containing 4, N-acyl phospholipase B)
- SESN1 (sestrin 1)
- CEBPD (CCAAT enhancer binding protein delta)
- BAX (BCL2 associated X, apoptosis regulator)
- COG7 (component of oligomeric golgi complex 7)
- TPD52L2 (TPD52 like 2)
- LRP10 (LDL receptor related protein 10)
- TERF2IP (TERF2 interacting protein)
- UGDH (UDP-glucose 6-dehydrogenase)

Decreased expression (39):
CASP7, PLEKHJ1, MELK, CDK1, TOP2A, SLC7A5, CDC25B, TLR4, AURKB, ADI1, CDC20, CCNB1, DNAJA3, PCK2, RPS4Y1, IARS2, LDHD, HADH, PCNA, PGM1, TLCD3A, CCNB2, FASTKD5, MAP4K4, SLC25A13,
COPS7A, DCK, ICAM3, PLK1, GALE, STMN1, EIF5, SUV39H1, MYBL2, FOXM1, POLE2, CDCA8, UBE2C, ATP6V1B2
